Set: CCDC6
Species: Homo sapiens
Database: Harmonizome dataset CM4AI KOLF21J CRISPRi Gene Perturbation Atlas
Description: coiled-coil domain containing 6. This gene encodes a coiled-coil domain-containing protein. The encoded protein is ubiquitously expressed and may function as a tumor suppressor. A chromosomal rearrangement resulting in the expression of a fusion gene containing a portion of this gene and the intracellular kinase-encoding domain of the ret proto-oncogene is the cause of thyroid papillary carcinoma.[provided by RefSeq, Sep 2010] (NCBI Entrez Gene Database, 8030)
Set type: gene perturbation
Association: gene-gene perturbation associations by differential expression of gene A following perturbation of gene B
Measurement: gene expression by RNA-seq

Increased expression (263):
MS4A12, AQP3, SIGLEC1, CCNI2, GH1, APOF, SPHKAP, NMUR2, FCMR, TNFRSF13B, SGCA, CPA2, DOK7, TAS2R19, NDST4, NAP1L5, SAMD5, PLEK2, PHACTR3, ODC1, DUSP29, C4BPA, RAB7B, OR9Q1, ZP1,
NEUROD2, OR11G2, TBX18, CIB4, ANKRD2, LOC124900192, PTTG2, PTPRC, SLFN12L, PPEF2, PXT1, TUBA3C, MAGEB1, FZD1, CHRD, PASD1, USP26, CHRNG, MROH2B, EDDM3A, GMFG, UGP2, TPSD1, CYP4F12, OTUD6A,
SLC35G6, CASP5, DDN, PAX9, OLIG3, ASB10, ACTL7A, PPBP, MISP, DHRS9, FAM81B, METTL21C, GPR52, OR52H1, ALOX15, SLC10A5, SLC22A7, OIT3, MPP4, GNLY, NAA11, OR51A7, ZNF662, BCL2A1, CFAP157,
RTL9, FCRL2, CTXN3, LORICRIN, HLA-DQA1, ITGAX, HBG1, SST, PLA1A, TYROBP, HBG2, MYH7, C2CD4A, PENK, LYPD1, SH2D1B, COXFA4L3, CFB, FAM237A, NOTCH2NLB, DRC7, GSTT4, DEFB131B, MEPE, IL26,
KCNA1, SERPINB3, POU4F2, GSTZ1, GCGR, ENTPD8, ADGRA1, CLEC17A, SDR16C5, ABCB11, ASIC3, DLL3, ERICH3, RGS13, OXGR1, PTP4A1, ACCSL, CST4, WFDC9, C11orf91, CYP2C9, LY6H, CDH19, SERINC5, LRRC71,
INSRR, C16orf78, C11orf86, H3C11, RPL39L, IQSEC2, PLA2G10, MS4A15, SESN3, HEXB, MAP3K1, RYR2, DNAH2, APELA, S100A10, RUNX1T1, TSEN2, SIX1, F10, P2RY1, BAALC, DPPA4, ZNF326, SPMIP6, SLC24A4,
PPM1G, ZNF554, PEMT, ZNF594, C11orf96, TXN, SLC44A2, JAZF1, VOPP1, RPL11, EEF1G, SPRED2, EFNA3, FADS3, MFAP5, CCL25, STYXL2, RAMP3, KLF6, ZNF423, PLOD3, FHIP1A, EPHX3, CRTAP, TLR7,
CEP295NL, NPC2, ZMYND10, TBC1D23, TDRP, GJA1, RORB, ZSWIM9, CRIPTO, APBB1IP, MS4A4E, IL17D, CYP2C8, NPFF, COMMD6, DNAJB11, FMNL2, FXYD7, ZNF44, RPS15, METTL3, PACRG, PLAAT5, CHGB, RPS13,
MRPS16, CHERP, DCAF7, SRI, NOMO3, FAM24B, ROR1, RCAN2, ADISSP, RPL14, THBS2, SCARB1, ZNF761, CNN1, TPRA1, CDK7, ANO4, NEK5, SLITRK5, PEX5L, JAKMIP2, MCAM, GAL, CNPY4, DDIT4,
GATD1, SOCS1, SLC9C1, LPAR3, HSF2, CLNS1A, PIGH, WAC, RASEF, PRR11, PSMB4, DNAJC27, LAYN, SSR2, SOX2, MYADM, IFITM2, NMB, CARMIL1, USP6NL, CACNG4, SERPINH1, RPS8, CNIH3, CEP97,
LIMS2, DUOX1, RPL39, SYNPO2, ADAMTS16, PPCDC, IFI27L1, VAMP8, HLTF, RPL38, DNAI1, PARVB, CUX1

Decreased expression (162):
CLCNKA, GSG1, CAPN9, RASGRF1, DGCR6, SHISA3, ZNF540, CCDC6, JOSD1, PEF1, SLC25A1, DNM1L, HAP1, SFTPB, PLAAT4, GATA6, CRX, PYHIN1, CELA2A, TPPP, OR9H1, ROBO4, FIMP1, PRDM16, OXER1,
TFEC, TGM1, TGM7, MUC20, LRRC43, HORMAD2, MYLK2, PCDHB10, NOTO, PRRT1B, SLC5A9, ACP4, TCEA3, ACAN, ANGPTL7, MXRA5, PELO, SAXO4, DDX1, ENO1, JAG1, WBP11, NCEH1, ABCC2, FNDC3A,
PRPF4, PEX12, MAP4K4, RBX1, ARIH1, CALD1, ZNF552, LOXL2, SETD7, PDP1, CDKN1A, ATXN7L3B, U2SURP, USP38, LPAR2, ADAMTS3, HDGFL3, ANP32B, OXT, NEDD8, KAT6A, CFAP52, PCDHA4, FAM86B2, BTBD19,
ZC3H11C, SRSF7, CTXN2, TMEM185A, CDC14B, CCDC15, TUG1, SMIM13, ZMIZ1, LIPT2-AS1, MYZAP, FSCN3, PKDCC, EHBP1, COLQ, INO80, POLR3GL, CHGA, EXOSC7, MEX3A, GPATCH8, SLC67A2, PRR22, NTAN1, TNFSF13,
TMEM219, SLFN13, CYP2R1, GPATCH4, ARFGAP2, HLCS, NDC1, KIF18B, ADGRD1, ZRSR2, IER2, C11orf87, GP1BA, LGALS7B, TTC27, CREG1, NAT1, SLC7A7, ST7L, POLE, KMT2A, IFIT1B, EPCIP, IP6K3, BBS9,
SLC22A4, CCDC12, PDHB, HYAL2, PTRH2, ACYP2, MRFAP1L1, CNIH1, DUSP6, DSC3, UACA, PER1, TEAD1, FDXR, UQCRH, AP5S1, SMARCE1, NARF, NSD3, TTLL5, ATP7A, RBBP4, BFSP1, B3GNT5, NUDCD1,
PAFAH1B2, PRH1-TAS2R14, ST8SIA6, RPS27L, SFRP1, KICS2, DDX39B, METTL8, SYT9, ZMAT2, TNRC18, RNF144B
